Gene set: MCF7 LINIFANIB 100NM 24H
Species: Homo sapiens
Database: Enrichr library Sciplex Drug Perturbation Signatures 2025
Set type: genes differentially expressed after treatment with a drug or compound
Resource: https://jaspar.elixir.no/

Up-regulated or higher (500):
AAGAB, ABCA3, ABR, ACACA, ACBD3, ADAMTS19, ADAR, ADNP, ADRM1, AFDN, AGFG1, AHCYL2, ANAPC11, APLP2, APOLD1, APP, APPBP2, AREL1, ARHGAP11B, ARHGAP24, ARL6IP1, ARMC1, ARPC1B, ARPC5L, ARTN,
ASAP1, ASH2L, ATAD2, ATG7, ATP2A2, ATP2A3, ATP6AP1, ATP9A, ATXN7, AUTS2, BAZ1B, BCAS3, BICDL1, BIRC6, BMPR2, BRCA2, BRI3BP, BRIP1, BRWD1, BSG, BZW2, C2CD3, CABIN1, CALR, CAMK1D,
CAMSAP2, CCDC170, CCDC83, CCSER2, CD151, CDC14A, CDH18, CELF1, CELSR1, CENPE, CENPI, CFDP1, CHD4, CHD7, CHMP1A, CKAP5, CLCN4, CLDN3, CLDN4, CLDN7, CLPTM1, CLSTN1, CLTC, CLU, CNKSR3,
COBL, COBLL1, COG5, COP1, COX7A2L, CPA6, CPT1A, CSE1L, CTNNA1, CTNND2, CUX1, CXXC5, CYB5B, CYBA, CYTH1, DAG1, DCXR, DDAH1, DDX42, DENND1A, DENND4C, DGKD, DHDDS, DHX30, DHX9,
DIP2B, DIP2C, DMXL2, DNAJC10, DNPEP, DOCK1, DOCK7, DSCAM, DSCC1, DTNA, DYNC1LI1, DYNC1LI2, EEF1A2, EEF1B2, EFCAB14, EIF3E, EIF4E2, EIF4G1, EIF4G3, EIF5B, ELAPOR1, ELK4, ELP2, EML1, EML5,
ENO1, EP300, EPHA4, EPPK1, EPS15, ERC2, ERP44, ESR1, ESYT2, EYA2, FAF2, FAM120A, FARP1, FAT1, FAU, FBP1, FBRSL1, FBXL20, FBXO34, FGFR2, FLNA, FLVCR2, FOXJ3, FREM2, FUT8,
FXYD3, G3BP1, GABPB1, GALNT11, GANAB, GAPDH, GATAD2B, GNG5, GNGT1, GOLGB1, GPATCH2, GPC6, GPR137C, GTF3C4, HEATR1, HECTD1, HECTD4, HELZ, HELZ2, HERC4, HIP1, HLA-B, HMGN1, HNRNPR, HNRNPU,
HNRNPUL1, HOMER1, HS3ST3A1, HSPA5, HSPA8, HSPA9, IGFBP5, IMMT, INTS12, INTS8, IP6K1, IPO4, IQCK, IQGAP1, IREB2, KALRN, KAT6B, KCNK6, KDM4C, KIAA0319L, KIF14, KIF15, KLHL5, KMT2A, KMT2E,
KNL1, KNTC1, KPNA4, KTN1, KYNU, LACTB2, LARGE1, LARP1B, LCOR, LDAH, LETMD1, LIMS1, LMX1B, LOC112694756, LRCH1, LTBP1, LYN, MACROD2, MAN1A1, MAP3K2, MAP3K3, MAP3K9, MAP4, MAP7, MAPK10,
MAPKAP1, MAST4, MAZ, MBD4, MBNL1, MBTPS1, MED12L, MED13, MED13L, MED23, MIB1, MICU1, MKI67, MLPH, MPHOSPH9, MPP2, MRPL13, MSH2, MTDH, MTF2, MUSK, MYH10, MYH14, MYL12B, MYO1E,
MYO5C, MYOF, NAV1, NBEA, NCAM2, NCK1, NCKAP5, NCOA3, NDUFAF6, NDUFS8, NDUFV3, NEBL, NHS, NHSL3, NIBAN2, NICOL1, NIN, NIPBL, NPAS3, NPC1, NRDC, NRG3, NRP1, NSRP1, NT5C2,
NUCKS1, NUDCD3, NUMA1, NUP107, NUP210L, OSBPL10, PABPC1, PACS1, PBK, PBX1, PCBD2, PCNX4, PCSK6, PDE8A, PDS5B, PDZD8, PHACTR2, PHC3, PHF3, PI4KB, PIK3CA, PIP4K2A, PITPNC1, PKM, PKP4,
PLCB1, PLEC, PLPPR2, PLXDC2, PLXNA4, PMEPA1, POM121, PPFIA1, PPM1E, PPM1G, PPP1R7, PPP2R5E, PPP6R3, PREX1, PRKAR1B, PRKCSH, PRKDC, PROC, PRR11, PRRC2C, PSMA7, PSMB5, PSMC2, PSMD1, PSMD12,
PSMD14, PTGES3, PTPN4, PTPRF, PTPRG, PTTG1IP, QKI, RAB3D, RABEP1, RACGAP1, RAD18, RAD21, RB1, RBM39, RBM47, RBM6, RBPMS, REEP3, RERE, RET, RFX3, RGS3, RHPN2, RICTOR, RIGI,
RMDN1, RNPS1, ROBO1, ROCK1, RPL13A, RPL21, RPL26, RPL28, RPL3, RPL39, RPL6, RPL7A, RPLP0, RPLP1, RPN2, RPS20, RPS21, RPS23, RPS28, RPS3, RPS6KB1, RSRC1, RTF2, RYBP, S100PBP,
SACK1B, SAP130, SAP30BP, SART3, SCLT1, SCRN1, SEC16A, SEC61A1, SETD2, SFPQ, SFXN1, SGCG, SGMS1, SH3GLB2, SHANK2, SHISA9, SIGIRR, SLA2, SLC12A2, SLC12A9, SLC25A21, SLC25A5, SLC38A1, SLC39A6, SLC6A4,
SLC7A2, SLC9A7, SLTM, SMC4, SMCR8, SNRNP200, SORT1, SPATA17, SPIDR, SPIRE1, SPTBN1, SPTLC2, SRGAP2, SRPK1, SRPK2, SSH2, SSR2, SSX2IP, ST3GAL1, ST8SIA4, STK24, STK38, STT3B, STX16, STXBP1,
STYXL1, SUZ12, SYNGR2, SYNJ2BP, SYTL2, TAF1, TBC1D5, TBC1D9, TBCD, TENM3, THRB, THUMPD1, TIMM23, TLE3, TMBIM6, TMEM214, TMEM248, TMEM64, TMEM87B, TMTC2, TNFAIP1, TOM1L2, TPD52, TPT1, TPX2,
TRIM33, TRIM37, TRPM7, TSC22D1, TSLIG1, TSPAN13, TUBA1B, TUBD1, TUFM, TYW1, UBE2G1, UBE4A, UBE4B, UBL4A, UBR3, UBR5, UBTF, UQCRC1, USP7, VPS13B, VPS45, VPS50, VPS53, WDR12, WDR45,
WDR62, WWC1, WWOX, WWP2, YBX3, YLPM1, YWHAE, ZCCHC7, ZDHHC14, ZDHHC20, ZFHX3, ZFR, ZHX3, ZMIZ1, ZMYM2, ZMYM5, ZNF146, ZNF217, ZNF609, ZNF644, ZNF706, ZNF710, ZNRF1, ZRANB3, ZXDC

Down-regulated or lower (500):
CMIP JARID2 NF2 SYNGAP1 BAZ1A TIAL1 NEDD9 AREG GPBP1 GSTO2 UBXN7 PERP SCYL2 GDI2 CNNM2 SFXN5 PARD6B HNRNPC HSPB1 CDYL2 MAP3K20 FANCC CTSD SECISBP2 ABCA12
MAU2 ZNF207 PPM1F RPL12 HSP90B1 DST SENP1 GPD2 AFF4 PNKD PI4KA TPM1 KMT5B PARD3 CAPZB PRKD2 ORAI1 AVL9 WAC GRB2 ESYT1 C1QBP HDLBP RPL10A PPP4R1
CMSS1 XRCC6 H2BC8 UBE2H MCU EIF2AK2 NSD3 SMYD3 PSME2 WIPI2 DTYMK SETD5 ZRANB1 CD81 TBL1X PDZRN3 INO80 RPL7L1 MLXIP SLC52A2 CST3 RALY ASCC2 DLG1 GREB1
NT5DC3 MYADM USP34 TACSTD2 SECISBP2L FAF1 XPC WNK1 SNX5 PFKP SERBP1 INSR MCM10 GEMIN5 REV3L SQSTM1 MAML3 STRBP KCNK5 DHTKD1 PARN REXO4 IFI6 STAG2 PTBP3
BTBD9 TFF1 AKR7A2 PRKRIP1 GPRC5A MLEC MYB CDC42BPA SLC10A7 AGR2 EIF1 ACTR2 XBP1 ATG12 WDHD1 RASAL2 AKAP10 LGALS3 UBN2 NEMF ISG15 SENP5 TEX14 LLGL2 TASP1
GTF2IRD1 MAPK1IP1L DCP2 MAP3K1 HUWE1 DNAJC22 HBP1 TANC2 SIDT1 ITM2B ZMYND11 COX6C RPL18 RPL11 GATA3 MARCHF6 CLINT1 SEPTIN9 DTNB CELSR2 PGK1 POTEF RAB31 KRT8 SUSD6
ADAM15 VPS29 TAC4 GALK2 CD2AP COX4I1 NPNT SVIL RCL1 RAD51B CHD9 CSNK1A1 PIGL DYM VWA8 OGDH SURF4 RPS6 NINL TRUB2 KLHDC3 SEMA3C WWC2 CWC27 INPP4B
RSF1 RPS10 WEE1 RFX7 TSPAN12 DAAM1 ZNRF2 RPRD2 CNOT9 LAPTM4A PEAK1 PPIG FAM193B DNAAF9 SNX4 CEP89 USP3 NAALADL2 KDM6A HDAC2 BCL9L KDM5B SLC25A25 NRCAM DLC1
MAPK8 CA8 PHAX TLE1 UBC UGDH SOX4 ANKS1B TTC27 VPS72 PAN3 ZMYND8 TMEM44 DNAJC6 NUDC MAP3K14 RUNX1 ELOF1 THEM6 SLC38A12 USP9X PAFAH1B1 CENPB OVOL2 TMEM131
SNX24 PBRM1 EMP2 CCND1 MROH1 BCAS1 TMEM164 VPS26C MUC16 LARP1 PRUNE1 R3HDM1 IQCE PIAS1 AHCTF1 SLC25A2 TMEM87A WDR37 ZBTB38 NOP58 TFF3 IFI27 PARP14 RHOBTB3 PRP4K
ACYP2 ZSWIM6 TJP1 UBAP2 HLA-E EEF1A1 MREG ELOVL6 NOS1AP UBE2O BTBD7 CSDE1 RABGAP1L BCAS2 AFF1 MTCL2 LANCL2 FOCAD BRD10 PSMD5 SH3BP5 RPL15 TBL1XR1 RAB10 GNS
S100A11 RALGDS PRRC2B DLGAP4 SLC31A1 TMEM120B P4HA1 CRTC3 HADHB API5 CEMIP2 WDTC1 VSIG10 XPOT ITCH LDLR IRS1 TP53BP1 GTF3C5 BPTF TPM3 MECP2 PPP1R13B SUPT16H ERRFI1
RPS14 RHOD EXOC2 ZNF248 SLC25A24 CHD1L MTMR4 FGF13 ATF7IP2 FMN1 GSPT1 PSEN1 EIF3A SF3B2 ALG8 TP53 CFAP36 TRAPPC10 PGCKA1 WDR33 NCOR1 DOCK6 SPATS2 TXNIP RTN3
NR2C2 KAZN NOCT CTPS2 RAD9A KRT18 EHBP1 IDH2 SLC1A5 SERINC5 HEXA KCNK1 TOP1 EZR COL4A5 DSTN E2F6 IL17RA VTI1A RPS29 SCD IST1 RALGAPA2 TMPRSS4 THSD4
TCTN3 PIK3CB PTK2 KPNA6 LGALS3BP MRTFB XPR1 WDR83OS WARS1 PMM2 CPLANE1 H3-3B BTN3A3 SLC35E1 PAWR RNF24 AP1G1 TRA2A PITPNB LMNA CLIC4 EPS15L1 SKIL RAD51C GPATCH8
B4GALT1 GRN NDUFS1 FRAS1 SMAP1 CNNM4 EEIG1 DCAF10 N4BP2L2 ILRUN DOCK9 CHD1 SIRT1 TNKS RPS11 ESRP1 COPE HM13 DCDC2 EAPP KIF13A MGP SDHC NR6A1 PCSK2
LDHA EXD3 COL18A1 ARID4B OTUD5 ANKRD17 WDR70 GFRA1 BCKDHB SLC38A2 FOXO3 H4C8 ZER1 CAPN8 FBXO33 PPM1D RPL35A SRMS DCLRE1C KIAA1217 PRLR GIPC1 DSG2 SDCCAG8 HIF1A
SPOPL KANSL1 COPA RACK1 CLASP1 GPHN SMIM14 AK1 PHIP RPS5 NDUFS4 ZFAND6 UBE2K NR2F2 RPS25 SON HP1BP3 TNK2 TET1 RNF139 HS6ST3 ADCY1 TUG1 ERBIN AGR3
GORASP2 XRRA1 GNB1 SINHCAF MAP3K4 NDUFB9 MVD NEDD8 YWHAZ AP1M2 NMD3 IRS2 PPA2 FAM117B CEP95 IP6K2 MSI2 MYO1D SIK3 ZNF721 CBFA2T2 CDV3 HLCS DSPP VCL
TPM4 AMZ1 MIA3 RPL29 SEC11A KRCC1 CRYBG1 CBL ARHGDIA LRBA MORF4L2 VASP ZDHHC9 CCSER1 SNX29 RPL27A LRP1B NSMCE2 CHORDC1 BBX STAT1 NT5C3A BRCA1 ENTREP1 RNF115
